Organism: Homo sapiens
Source: Enrichr library Sciplex Drug Perturbation Signatures 2025
Set type: genes differentially expressed after treatment with a drug or compound
Resource: https://jaspar.elixir.no/

Up-regulated or higher (499):
AARS1 ABCA8 ABCC1 ABCC4 ABHD2 ABHD3 ABL1 ABTB2 ACBD3 ACSL4 ACSM3 ACSS2 ACTR3C ACVR1 ADAMTS14 ADARB1 ADGRV1 ADNP AFF4 AFG3L2 AHCYL2 AHI1 AKAP9 ALS2 ANK3
AOPEP APTX ARHGAP18 ARHGEF11 ARID4B ARL8B ASAP1 ATAD2 ATF7IP2 ATG5 ATG7 ATM ATP2A3 ATP2B4 ATP6V0A1 ATP9B BCL2L1 BLM BLVRB BRAF BRCA1 BRIP1 C1RL CADM2 CALCOCO2
CALU CAMTA1 CARS1 CBFA2T2 CCAR1 CCDC138 CCDC14 CCNY CD226 CDC42BPA CDC42SE2 CDC45 CDR2 CDYL CENPK CENPP CEP128 CFAP161 CFDP1 CHAF1A CHST11 CLASP1 CLASP2 CLIP1 CLIP2
CLSPN CLTCL1 CMBL CMIP CNOT10 COMT COP1 COPB1 COPB2 COPE CORO1C CPEB3 CPPED1 CPQ CR1L CTNNAL1 CYRIB DCAF6 DENND4A DENND4C DENND5A DHCR7 DHX32 DIAPH1 DIAPH3
DIP2B DLG5 DLGAP4 DNA2 DNAH14 DNAH8 DNAJC1 DNAJC6 DNM1 DPY19L4 DSN1 DTL EIF2AK3 EIF4G3 ELAPOR2 ELOVL7 ENPP3 ESYT2 EXO1 EZR FAM13B FANCB FANCI FANCL FASTKD1
FBXL13 FBXL17 FCHSD2 FDPS FGD6 FLNB FLVCR1 FNIP2 FXYD5 FYB1 GAB2 GALM GALNT11 GANAB GDA GDNF GFOD1 GLG1 GOLM2 GOLPH3L GPAT3 GPD2 GTF2IRD1 HBE1 HBZ
HDLBP HERC4 HIP1 HLCS HMBOX1 HMGCS1 HS2ST1 HSPG2 ICE2 IDH2 IGF2BP2 IL12RB2 IL6ST INTS7 IPO9 IQGAP2 ITGA2B ITGAV IWS1 KANSL1 KAT6A KDM2A KDM2B KDM6A KEL
KIF13A KIF15 KIF2A KLHL22 KMT2C KMT2E KSR1 KYAT1 LAMB1 LAPTM5 LHFPL2 LIMS1 LIN54 LMBR1 LMO2 LNPEP LONP1 LPIN1 LRBA LRCH3 LRP12 LRRFIP2 LTBP1 LUC7L MACF1
MACO1 MAP1B MAP2K1 MAP3K2 MAP3K3 MAP3K5 MAP4K3 MAPK9 MARCHF3 MARF1 MBD4 MBOAT2 MCEE MCM10 MCM4 MCM8 MED12 MED15 MEF2A MEF2C MELK MFGE8 MFSD11 MGAT5 MICAL3
MICU1 MKLN1 MMP12 MMS22L MND1 MON2 MSH2 MTA3 MTOR MYBL2 MYO16 MYO3B MYO9B N4BP2L2 NCAPG NCAPG2 NCKAP1 NCOA1 NDUFS1 NEDD4 NETO2 NGLY1 NIBAN1 NIPBL NLRP1
NOL4L NPRL3 NRDC NSD2 NSD3 NSMCE2 NSRP1 NT5C2 NUMB OGDH ORC3 P2RX1 P4HA1 PACS1 PACSIN2 PARD3 PCDH9 PCM1 PCNX4 PDCD6IP PDE4D PDE7A PDS5A PEAK1 PFKFB4
PGPEP1 PHACTR4 PHF12 PHF21A PHTF1 PI4KA PIAS1 PIP5K1B PKN2 PLD3 PLEC PNISR PNKD POC1B POLA1 POLA2 POLE POLE2 POLK PPARD PPM1E PPM1H PPP1R12B PPP1R16B PPP6R2
PRDX5 PRIM2 PRKACB PRKCA PRPSAP1 PSME3IP1 PSTPIP2 PTK2 PTPN9 PTPRJ RAB11FIP1 RAB1A RAB27B RAB31 RAB5A RAB6A RAB8B RABEP2 RABGAP1L RAD51AP1 RAD54L RANBP9 RAP1A RAP1B RAPGEF2
RASA2 RB1CC1 RBM6 RCSD1 RELN RERE RESF1 RFX2 RHD RHOH RICTOR RNF157 RNF216 RNGTT RPL23 RPS6KC1 RRM1 RSBN1 RSRP1 RTN4 RUFY2 RUNX1 SACK1D SAP130 SDCCAG8
SEC14L1 SEC31A SELENOI SEPTIN6 SERTAD2 SETD5 SETX SFTPA2 SHCBP1 SHLD1 SIRT2 SLC25A37 SLC25A42 SLC2A13 SLC30A5 SLC31A1 SLC35G2 SLC39A11 SLC44A5 SLCO2B1 SLF1 SLF2 SLTM SMARCB1 SMARCC1
SMC3 SMCHD1 SMG6 SMURF1 SNAP29 SNX29 SNX6 SORBS1 SORT1 SPATS2 SPC25 SPIRE1 SPPL2A SPPL3 SPTLC2 SRGN SRPK2 SRRM2 SRSF4 SSH2 ST3GAL2 ST3GAL3 ST6GAL1 ST8SIA6 STAU1
STAU2 STIL STRBP STX5 STYXL1 SUSD1 SUZ12 SWI5 SYNJ2 SYNRG TAF15 TANGO2 TBC1D5 TEX15 TK1 TMEM120B TMEM165 TMEM217 TMEM41B TMEM59 TMOD1 TNFAIP8 TNFRSF10A TNFRSF1B TNKS
TNRC6B TOP3A TOP6BL TOX4 TP53BP1 TPM4 TRA2A TRAK1 TRAPPC9 TRIM24 TRIM37 TRIM38 TRIP4 TRNAU1AP TRPC1 TRPC4AP TSPAN5 TTC17 TTLL10 TUT4 TWSG1 TXK TXNDC11 TXNDC12 UBE2D2
UBE2H UBE2K UBE2R2 UBR3 UBR4 UBXN4 UBXN7 UHMK1 UQCRH USP33 USP34 USP37 USP4 USP47 USP49 USP8 VAV1 VCL VPS13C VPS54 WDR37 WDR7 WDR70 WIPI1 WNT5B
XIAP XPR1 XRN1 YEATS2 YY1AP1 ZBTB38 ZC3H12C ZC3HAV1 ZCCHC7 ZER1 ZFAND3 ZFAND6 ZFPM1 ZFR ZGRF1 ZMIZ1 ZMYM2 ZMYM4 ZNF431 ZNF451 ZNF714 ZNF83 ZNRF1 ZRANB2

Down-regulated or lower (500):
PPA1, FANCC, STEAP1B, NFATC3, GPHN, HMGCR, MYO1D, COG5, MRTFA, ARL15, RCL1, LYRM4, EXOSC7, KRT8, ASPH, IGF2BP3, SCFD2, RPL37, NFX1, FXR1, AK1, NUCKS1, TCAF1, TPI1, ZNF3,
H2BC8, H1-2, DPP9, GMDS, ABCF1, PPME1, GBE1, SLC1A5, SEMA3A, HSPA5, HSPA8, PDIA3, MXI1, RYBP, RABEPK, RBM39, PARG, HIC2, SMG1, CTBP2, GGA2, MKI67, GPC5, ORC4, VWA8,
SLC25A21, UBAC2, RANBP1, WDR43, HNRNPH1, ECPAS, TRPS1, CALR, LUC7L3, CCNI, WWC2, CHD7, PSMD14, CWF19L1, RPL32, ETV6, CSDE1, ESRRB, RBM28, TYW1, UBAP2L, SON, YWHAE, NDUFAF2, LARP1B,
ATIC, TUBA1B, C2CD2, FHIT, PSMA5, PITPNA, ANP32B, EIF4E, FOXK2, RPL15, ZBTB20, DHX9, E2F3, SLC2A3, PRRC2B, CPEB1, STON2, THADA, DYNC1H1, PUS7, VARS1, VOPP1, ASPM, PPM1F, PRMT7,
CCT5, SLC16A1, TPST2, MAP4K4, RPL5, OLA1, STAT5B, RPS16, H3-3B, FLNA, CTCF, CENPF, GALNT2, TRIM27, YIPF6, UTP20, RCC2, EP300, HBG1, PRPF40A, H4C3, NUP160, MED13, KDM5B, RUVBL2,
AGO1, MAPKAP1, PIBF1, RPL35, TMEM273, GTF2I, RNASE1, EMC8, TXNIP, PABPC1, ZNF106, GNA12, KDM5C, NDC1, FBXO46, UBE4B, TFF1, SBNO1, FBXW2, SERBP1, PTP4A2, STAT5A, LOC112694756, PUM3, KLHDC10,
ZKSCAN1, TAF4B, NCAM2, RSL1D1, TSR1, NOL10, SEPTIN11, RAB7A, CSPP1, EIF2B3, SLC43A3, SLA2, HUWE1, PRDX4, NPM1, RRAS2, RNF4, ATP1B3, RAP1GDS1, STIM1, ZFC3H1, MRTO4, ALDH1A2, RPLP2, RSRC1,
CDKAL1, KHSRP, SRPK1, ATF6, BTAF1, IGF2BP1, EIF4G1, MLEC, TFRC, CDCA2, DCAF13, BRD4, ABCC5, RBM19, RPL19, SLC25A13, ANKIB1, GSE1, ATP1A4, GATAD2A, POLR1B, WWOX, PAICS, RHBDD2, CDK12,
BACH2, SUPT3H, CFAP20DC, SLC27A4, ATP5MC2, CLTA, UBE3A, ENO1, NFIA, NUFIP2, ACACA, PPP1R10, STIP1, TUBD1, TPR, CTPS1, LDHA, RPL7L1, MRPL20, IKBKB, PSME4, SLC7A6, BUB1, NMU, ADGRB3,
ANKRD11, PTMA, ACOD1, IMMP2L, MPHOSPH9, ATXN2, NMD3, CTCFL, SMYD3, NCOR1, RPL13A, NOP58, PRRC2C, ANAPC1, PDIA4, SEPTIN9, DHX30, ZMYND8, SAR1B, TUBA1C, DNAJB6, H2AC6, NUP205, AFG2A, SCLT1,
ABCA3, HNRNPF, HDAC1, SLC6A6, SOS2, TBL1XR1, HNRNPU, DDX10, SLC38A1, ARHGAP6, RPL38, PKM, CAPRIN1, CPED1, SFSWAP, HMMR, RPLP1, RBM15, CRADD, SAE1, MCM7, EYA3, RPS8, IFT172, MARCHF6,
STXBP5, FTL, POLR2A, ZNF652, FGF13, ACBD6, ENOX2, SERGEF, HSP90AB1, RPL30, TBCK, COMMD10, PMEPA1, MAML3, PPP1R21, RRP1B, STRN3, PPP2R5C, VMP1, TNIK, RORA, MAP4, SCAF4, PPP1R9B, HDAC8,
BAZ1B, HSP90B1, ANKMY2, ANK1, PIF1, AHCTF1, TFCP2, URB1, GPATCH2L, CCNF, SGMS1, LIN28B, KCNQ5, DDX56, TBCE, NAA15, UBE3D, MAN1A1, COASY, SLC10A7, SSBP2, COPS2, SRRM1, FBXL18, ILF3,
PRRC2A, PSMD1, HEATR1, URB2, CMSS1, CENPE, GAPDH, ASH1L, MED13L, GATA2, H3C4, UBA52, TCF20, MTFR1, PLEKHB2, NSD1, ARID1A, POU2F1, TAF2, XRCC4, NUP153, TAF1D, EIF4A1, KDM4B, EIF3H,
SFPQ, FOXP1, FAM120A, RCC1L, PIK3CB, KIF20B, SOX5, ITCH, SSR3, PHTF2, PKP4, RASSF3, BCOR, CHLSN, CCT3, OTUD7B, RHOT1, SUMF1, BZW2, RNF13, USP14, PRAME, TMEM131L, EIF4B, TSEN2,
ANAPC7, CCT2, HNRNPR, CHD1, ADSS2, CUX1, CDIN1, RPS11, QKI, LARP1, HCFC1, TRAPPC8, CDK17, KPNB1, MACROD1, LSG1, H2BC11, MSH3, KLHL18, KHDRBS1, UTP4, FLT1, HNRNPA2B1, TOP2A, STK24,
LRPPRC, PRKDC, EML4, INTS9, SLC20A1, PACRGL, MYB, SET, RBL1, ELOVL5, UCK2, BCAT1, MTHFD1L, CELF1, RFX3, NUDC, RPL22, ZNRF3, KDM3B, R3HDM1, DNAJC11, MOB3B, MRPS18B, USP15, CNKSR3,
EXOC4, EIF2S1, SLC35F2, DNAJC5, XPO6, GCLM, PRKCSH, RCC1, MBNL1, GGA3, SKP1, CAMKMT, LRRC69, CAB39, LEPROT, FASN, CUTA, FOXJ3, FBXW11, POTEF, LRRC61, TRUB2, HNRNPA3, SQSTM1, NOSIP,
ZC3HC1, EGLN1, ARFGEF1, PPP2R5A, HSPD1, TGFBR3, EVL, MCPH1, EIF1, PARPBP, RPS5, LBR, SERPINA2, RPTOR, DCAF7, POGZ, BAZ2A, TTC7B, GNPDA1, XPO1, RBBP4, UBE2L3, CSNK1G2, F2RL3, NCAPD2,
EHMT1, IPO7, ACTN4, SLC7A11, TNPO2, GPR137, RPLP0, FARS2, PPIB, SMARCA4, HSP90AA1, SND1, SOS1, TCP1, DNAJC2, ZC3H15, MEIS2, TUBB, SUCLG2, NOC2L, CCDC91, MAML2, KIF14, SHTN1, MECR

Set: K562 RALTITREXED 10UM 24H
